# CPC016 A549 24H-ro 31-8220 mesylate-10.0

Organism: Homo sapiens
Source: Enrichr library LINCS L1000 Chem Pert
Set type: genes differentially expressed after treatment with a drug or compound
Resource: https://clue.io/

Up-regulated or higher (54):
- GPC5 (glypican 5)
- PSMA7 (proteasome 20S subunit alpha 7)
- LMX1B (LIM homeobox transcription factor 1 beta)
- OSBPL7 (oxysterol binding protein like 7)
- DDX60 (DExD/H-box helicase 60)
- TGM1 (transglutaminase 1)
- ZNF10 (zinc finger protein 10)
- CCND2 (cyclin D2)
- NUP42 (nucleoporin 42)
- PTPN18 (protein tyrosine phosphatase non-receptor type 18)
- TCP10L3 (t-complex 10 like 3 (pseudogene))
- NPHS1 (NPHS1 adhesion molecule, nephrin)
- SCYL3 (SCY1 like pseudokinase 3)
- ASMTL (acetylserotonin O-methyltransferase like)
- PTMA (prothymosin alpha)
- ARHGAP33 (Rho GTPase activating protein 33)
- CLOCK (clock circadian regulator)
- LMO4 (LIM domain only 4)
- ARHGAP19 (Rho GTPase activating protein 19)
- IFT81 (intraflagellar transport 81)
- PODNL1 (podocan like 1)
- ANAPC5 (anaphase promoting complex subunit 5)
- PPP2R5D (protein phosphatase 2 regulatory subunit B'delta)
- PAH (phenylalanine hydroxylase)
- AAK1 (AP2 associated kinase 1)
- CREM (cAMP responsive element modulator)
- ARHGAP22 (Rho GTPase activating protein 22)
- PSEN1 (presenilin 1)
- HUS1 (HUS1 checkpoint clamp component)
- GNL3L (G protein nucleolar 3 like)
- WFDC8 (WAP four-disulfide core domain 8)
- CYP2R1 (cytochrome P450 family 2 subfamily R member 1)
- CD4 (CD4 molecule)
- DCAF8 (DDB1 and CUL4 associated factor 8)
- TRIB3 (tribbles pseudokinase 3)
- RHOV (ras homolog family member V)
- KCND3 (potassium voltage-gated channel subfamily D member 3)
- SNHG20 (small nucleolar RNA host gene 20)
- AFF1 (ALF transcription elongation factor 1)
- IRF5 (interferon regulatory factor 5)
- UTP14A (UTP14A small subunit processome component)
- KCNK7 (potassium two pore domain channel subfamily K member 7)
- TGM2 (transglutaminase 2)
- OLFML2B (olfactomedin like 2B)
- IL16 (interleukin 16)
- ASB4 (ankyrin repeat and SOCS box containing 4)
- SULT1E1 (sulfotransferase family 1E member 1)
- NPAS2 (neuronal PAS domain protein 2)
- HSPA13 (heat shock protein family A (Hsp70) member 13)
- RAB3GAP2 (RAB3 GTPase activating non-catalytic protein subunit 2)
- CNMD (chondromodulin)
- TAF6 (TATA-box binding protein associated factor 6)
- CCL17 (C-C motif chemokine ligand 17)
- KCNJ3 (potassium inwardly rectifying channel subfamily J member 3)

Down-regulated or lower (107):
MAP4K4, FOLR3, MRPS2, ZMYM2, GFER, ESRRA, GBX2, HLTF, CHMP6, DNASE2, SMIM8, HGF, HSPH1, PTPRK, SOCS2, RAC2, CNOT4, TMCO1, FBXO11, TBP, IQGAP1, CHD3, ESR1, JADE2, EPHB1,
ACBD3, EML3, AJAP1, SYNGR3, LSR, FDFT1, TIMP2, DKK3, EIF4EBP1, APOC4, DCAF6, RAI14, IFI44L, KNOP1, KAZALD1, CADM4, CRB1, DKC1, DPY19L2P2, DAG1, PTK2B, CDC73, CHIC2, B4GALT4, PGRMC1,
CENPC, COL11A2, C2CD2, CDHR1, AUP1, HFE, HEG1, MELK, HMBS, MYL9, USP14, ADH5, GRB10, ETV7, BNC2, CD3E, AMH, ARL1, RNMT, DSG2, GNG5, ZNF862, CEP85, ERN2, GM2A,
COPS8, DLG1, DSP, SCP2, AMZ2, EIF2B1, CHRNA4, ATP6V1D, DNAJC1, NALF2, GUCY1A2, ELK4, CASKIN2, CANT1, POP4, BAD, FBP2, ARL3, BBS7, ATP7A, CEACAM8, PHKA1, TCEA2, UBE3B, PIN1,
CTNND1, C6orf62, CHRNA6, CABIN1, DAXX, BECN1, DIAPH1
